Organism: Homo sapiens
Source: CM4AI KOLF21J CRISPRi Gene Perturbation Atlas, Harmonizome

Up-regulated genes (268):
ABCB7, ACSL5, ACVR1, ADAM33, ADGRB3, ALDOB, ALPK2, AMBP, ANAPC1, APBB1IP, ARHGAP40, ARID5A, ARPC2, ARSK, ASCL3, ASMT, AVP, AVPR1B, BCL2A1, BECN2, BEND4, BGN, BTNL2, C15orf40, C2CD3,
C3orf80, CA5A, CACNG6, CALB1, CALR3, CARD18, CARNS1, CASP4, CBX8, CCDC125, CCDC17, CCDC186, CCDC187, CCDC87, CCL27, CCNI2, CCR6, CCR9, CD6, CDC25A, CEACAM5, CELF3, CENPO, CFAP184, CFAP70,
CHI3L2, CHRND, CIMIP6, CIMIP7, CLDN16, CLEC19A, CLIP4, CLPSL1, CLYBL, CNPY2, COPE, COQ2, CPEB4, CPLX4, CSTB, CTSF, CTTN, CYP2C19, DEPP1, DNAAF1, DNHD1, DRC2, DRC5, DRD3, DSG3,
DSPP, DYNLRB2, EBF2, EFCAB3, EGFR, EIF1, ELOA2, ENTPD8, ERMN, ETV7, F10, F13B, FAM151A, FAM153A, FGF10, FOXA2, FOXP3, FXYD3, FXYD6, GDE1, GGTA1, GIPR, GJB3, GJD2, GLA,
GMEB1, GNL1, GPR137, GPR21, GPRC6A, GSTM5, GTF2A1L, GUCY2F, GYS2, H3C11, H4C1, HAO2, HBZ, HHIPL1, HIPK4, HK3, HLCS, HPGDS, HS3ST3A1, HSD17B13, ICAM2, IGFBP1, IGIP, IL18R1, IL21R,
IL5, IRF5, ISM2, ITIH4, ITIH6, JOSD2, JSRP1, KCNRG, KIF27, KIF4B, KLK11, KLK7, KMO, KY, LANCL3, LCP2, LINC02798, LMNB1, LOC124903372, LORICRIN, LRPPRC, LRRC3, LTBP2, LUZP2, MAEL,
MAJIN, MAMDC4, MAP1LC3C, MARCOL, MEIS1, MEIS2, MPG, MRPL53, MSTO1, MSX1, MTM1, MUC16, MYEOV, MYPN, NANOS3, NDST4, NDUFAF4, NEK9, NEUROG3, NKPD1, NOXO1, NRP1, NTRK1, NXPH4, OCEL1,
OOSP4B, OR10G9, OR52E4, OR9A4, OTOA, PCGF2, PLCXD3, PLEKHG7, PNMA6F, POFUT2, POLE3, PPP1R12A, PRB2, PRDM13, PRH2, PRR4, PRRT4, PRSS36, PRTN3, PSAT1, PSMA8, PTGS1, PTPN4, PXDN, RASSF10,
RCN2, REG4, RGS21, RHEB, RHOV, RIMBP3C, ROPN1L, RPL30, RPRD1A, RRM1, SDSL, SEMA3C, SERPIND1, SFMBT2, SH3RF3, SHCBP1L, SHMT2, SKAP1, SLC24A2, SLC37A2, SLC6A12, SMIM47, SMIM5, SNCA, SP6,
SP7, SPATA13, SPATA31C1, SPDYE2B, SPEF1, SPINT4, SPMIP7, SSTR3, ST8SIA4, STAMBP, STC2, STK25, STX4, STYXL2, SULT1A2, TACC1, TCL1B, TDRD6, TDRD9, TENT5D, TEX46, TG, THOP1, TMEM121, TMEM132D,
TMPRSS11D, TNFRSF19, TOPAZ1, TRIM10, TRIM17, TRIM7, TRPV3, UGP2, UMOD, VTI1A, VWA3A, WDR24, XCL1, ZBBX, ZFP69, ZNF436, ZNF467, ZNF597

Silenced gene: LONP1
